Gene set: PF-543
Species: Homo sapiens
Database: Enrichr library Proteomics Drug Atlas 2023
Set type: proteins whose abundance changes after treatment with a compound
Resource: https://www.nature.com/articles/s41587-022-01539-0

Up-regulated or higher (150):
- ABHD5 (abhydrolase domain containing 5, lysophosphatidic acid acyltransferase)
- ACACA (acetyl-CoA carboxylase alpha)
- ACAT2 (acetyl-CoA acetyltransferase 2)
- ACLY (ATP citrate lyase)
- ACSS2 (acyl-CoA synthetase short chain family member 2)
- ACY1 (aminoacylase 1)
- ALDOC (aldolase, fructose-bisphosphate C)
- ANKRD22 (ankyrin repeat domain 22)
- ANKRD39 (ankyrin repeat domain 39)
- ANTKMT (adenine nucleotide translocase lysine methyltransferase)
- AP4S1 (adaptor related protein complex 4 subunit sigma 1)
- APOB (apolipoprotein B)
- APOE (apolipoprotein E)
- ATP6V0D1 (ATPase H+ transporting V0 subunit d1)
- B4GALT5 (beta-1,4-galactosyltransferase 5)
- BAIAP2 (BAR/IMD domain containing adaptor protein 2)
- BORCS5 (BLOC-1 related complex subunit 5)
- C7 (complement C7)
- CABLES2 (Cdk5 and Abl enzyme substrate 2)
- CASKIN1 (CASK interacting protein 1)
- CDC37L1 (cell division cycle 37 like 1, HSP90 cochaperone)
- CLPP (caseinolytic mitochondrial matrix peptidase proteolytic subunit)
- CNTRL (centriolin)
- COMMD5 (COMM domain containing 5)
- COMMD9 (COMM domain containing 9)
- COPE (coat protein complex I subunit epsilon)
- COPS4 (COP9 signalosome subunit 4)
- COPZ1 (coat protein complex I subunit zeta 1)
- CRY2 (cryptochrome circadian regulator 2)
- CSNK1G2 (casein kinase 1 gamma 2)
- CYP51A1 (cytochrome P450 family 51 subfamily A member 1)
- DCLRE1A (DNA cross-link repair 1A)
- DESI2 (desumoylating isopeptidase 2)
- DHCR24 (24-dehydrocholesterol reductase)
- DHCR7 (7-dehydrocholesterol reductase)
- DNAH2 (dynein axonemal heavy chain 2)
- DNAJB9 (DnaJ heat shock protein family (Hsp40) member B9)
- E2F1 (E2F transcription factor 1)
- ECI1 (enoyl-CoA delta isomerase 1)
- EHF (ETS homologous factor)
- EIF3K (eukaryotic translation initiation factor 3 subunit K)
- ELOVL6 (ELOVL fatty acid elongase 6)
- ENTPD4 (ectonucleoside triphosphate diphosphohydrolase 4)
- EPS15 (epidermal growth factor receptor pathway substrate 15)
- ERG28 (ergosterol biosynthesis 28 homolog)
- FADS1 (fatty acid desaturase 1)
- FAR1 (fatty acyl-CoA reductase 1)
- FASN (fatty acid synthase)
- FBXW4 (F-box and WD repeat domain containing 4)
- FDFT1 (farnesyl-diphosphate farnesyltransferase 1)
- FDPS (farnesyl diphosphate synthase)
- FGFBP1 (fibroblast growth factor binding protein 1)
- FGFR4 (fibroblast growth factor receptor 4)
- FRMPD3 (FERM and PDZ domain containing 3)
- GZF1 (GDNF inducible zinc finger protein 1)
- HAUS4 (HAUS augmin like complex subunit 4)
- HAUS7 (HAUS augmin like complex subunit 7)
- HINT3 (histidine triad nucleotide binding protein 3)
- HMGCR (3-hydroxy-3-methylglutaryl-CoA reductase)
- HMGCS1 (3-hydroxy-3-methylglutaryl-CoA synthase 1)
- HMOX1 (heme oxygenase 1)
- HSD17B7 (hydroxysteroid 17-beta dehydrogenase 7)
- HYLS1 (HYLS1 centriolar and ciliogenesis associated)
- IDI1 (isopentenyl-diphosphate delta isomerase 1)
- IFITM3 (interferon induced transmembrane protein 3)
- IMPA2 (inositol monophosphatase 2)
- JAK2 (Janus kinase 2)
- KCNN4 (potassium calcium-activated channel subfamily N member 4)
- KDM5D (lysine demethylase 5D)
- KLHL22 (kelch like family member 22)
- LAMA3 (laminin subunit alpha 3)
- LDLR (low density lipoprotein receptor)
- LGALSL (galectin like)
- LPIN1 (lipin 1)
- LSS (lanosterol synthase)
- MARK4 (microtubule affinity regulating kinase 4)
- MARS2 (methionyl-tRNA synthetase 2, mitochondrial)
- MFSD8 (major facilitator superfamily domain containing 8)
- MICA (MHC class I polypeptide-related sequence A)
- MICB (MHC class I polypeptide-related sequence B)
- MIS12 (MIS12 kinetochore complex component)
- MMAB (metabolism of cobalamin associated B)
- MR1 (major histocompatibility complex, class I-related)
- MSMO1 (methylsterol monooxygenase 1)
- MSRA (methionine sulfoxide reductase A)
- MSX1 (msh homeobox 1)
- MVD (mevalonate diphosphate decarboxylase)
- MVK (mevalonate kinase)
- NAB1 (NGFI-A binding protein 1)
- NCOA4 (nuclear receptor coactivator 4)
- NDFIP1 (Nedd4 family interacting protein 1)
- NES (nestin)
- NKD2 (NKD inhibitor of Wnt signaling pathway 2)
- NSDHL (NAD(P) dependent 3-beta-hydroxysteroid dehydrogenase NSDHL)
- NUTF2 (nuclear transport factor 2)
- PANK3 (pantothenate kinase 3)
- PCSK9 (proprotein convertase subtilisin/kexin type 9)
- PEX14 (peroxisomal biogenesis factor 14)
- PFKFB1 (6-phosphofructo-2-kinase/fructose-2,6-biphosphatase 1)
- PLEKHB2 (pleckstrin homology domain containing B2)
- PLIN2 (perilipin 2)
- PPARGC1B (PPARG coactivator 1 beta)
- PPP2R3C (protein phosphatase 2 regulatory subunit B''gamma)
- REEP1 (receptor accessory protein 1)
- RNF145 (ring finger protein 145)
- RNF185 (ring finger protein 185)
- SAYSD1 (SAYSVFN motif domain containing 1)
- SC5D (sterol-C5-desaturase)
- SCARB1 (scavenger receptor class B member 1)
- SCD (stearoyl-CoA desaturase)
- SCNN1A (sodium channel epithelial 1 subunit alpha)
- SIRT3 (sirtuin 3)
- SLC25A14 (solute carrier family 25 member 14)
- SLC25A30 (solute carrier family 25 member 30)
- SLC25A38 (solute carrier family 25 member 38)
- SLC38A2 (solute carrier family 38 member 2)
- SLC39A8 (solute carrier family 39 member 8)
- SLC6A6 (solute carrier family 6 member 6)
- SNX33 (sorting nexin 33)
- SQLE (squalene epoxidase)
- SUPT3H (SPT3 homolog, SAGA and STAGA complex component)
- SUPT7L (SPT7 like, STAGA complex subunit gamma)
- SYN2 (synapsin II)
- SYNE4 (spectrin repeat containing nuclear envelope family member 4)
- TCP11L1 (t-complex 11 like 1)
- TDG (thymine DNA glycosylase)
- TECPR1 (tectonin beta-propeller repeat containing 1)
- TESC (tescalcin)
- TICAM1 (TIR domain containing adaptor molecule 1)
- TM7SF2 (transmembrane 7 superfamily member 2)
- TMEM41B (transmembrane protein 41B)
- TMEM97 (transmembrane protein 97)
- TMUB1 (transmembrane and ubiquitin like domain containing 1)
- TNFRSF10B (TNF receptor superfamily member 10b)
- TNFRSF10D (TNF receptor superfamily member 10d)
- TNFRSF12A (TNF receptor superfamily member 12A)
- TNIP2 (TNFAIP3 interacting protein 2)
- TRAPPC2 (trafficking protein particle complex subunit 2)
- TREX1 (three prime repair exonuclease 1)
- TRIM2 (tripartite motif containing 2)
- TRMT2B (tRNA methyltransferase 2B)
- TSPAN3 (tetraspanin 3)
- TTC38 (tetratricopeptide repeat domain 38)
- TXNL4B (thioredoxin like 4B)
- TYMP (thymidine phosphorylase)
- UBE2A (ubiquitin conjugating enzyme E2 A)
- UBE2NL (ubiquitin conjugating enzyme E2 N like (gene/pseudogene))
- UFC1 (ubiquitin-fold modifier conjugating enzyme 1)
- UXT (ubiquitously expressed prefoldin like chaperone)
- VMA21 (vacuolar ATPase assembly factor VMA21)

Down-regulated or lower (140):
ABCA12, ADIPOR1, ALG10B, ASAH1, ATXN1, B4GALT7, CD40, CD55, CD9, CDPF1, CIRSR, CKS1B, CKS2, CMC4, CNPY2, COA4, COA5, COL6A3, COX19, CRIP1, DERPC, DKK1, DNAH12, DNAH6, ENO1,
ENTPD7, ESCO1, FABP5, FAM133B, FAU, FKBP1A, FN1, FUBP1, FXR1, FZD7, GLT8D1, H1-0, H1-2, H3-3A, HMGN1, IGFBP2, JPT2, KHDRBS1, KIRREL1, KNOP1, LLPH, LYAR, MAP3K21, MAX, MDK,
MED19, METAP2, MRPL34, MRPL35, MT1E, MT1F, MT1X, MT2A, MTDH, MYH13, NDUFS6, NECTIN3, NKAP, NKAPD1, NOP56, NOP58, NUCKS1, OSTM1, OTX1, PEBP1, PINX1, PLPP3, PPIE, PPP1R11, PPP1R2,
PRICKLE3, PRP4K, PRPF38B, PRR3, PTPRD, PUM2, PYGO2, RAD18, RBMX2, RNF126, RP9, RPIA, RPL14, RPL19, RPL22, RPL29, RPL36A, RPL36AL, RPL37, RPL7A, RPS25, RPS27A, RSL1D1, RTF1, SDHAF4,
SF1, SF3B4, SH3RF2, SINHCAF, SLC2A13, SLC44A2, SNIP1, SNRNP70, SNRPC, SOX7, SREK1, SRRM1, SRRM2, SRSF11, SURF6, SYPL1, SZRD1, TAF3, TBCA, TCOF1, TOR1AIP2, TTF1, TWSG1, UBAP2, UTP23,
VPS72, WDFY2, XPC, YBEY, ZCCHC17, ZFP91, ZNF318, ZNF320, ZNF335, ZNF362, ZNF503, ZNF587, ZNF689, ZNF696, ZXDC
